CDK14
Homo sapiens, Harmonizome dataset LINCS L1000 CMAP CRISPR Knockout Consensus Signatures

cyclin-dependent kinase 14. PFTK1 is a member of the CDC2 (MIM 116940)-related protein kinase family (Yang and Chen, 2001 [PubMed 11313143]).[supplied by OMIM, Mar 2008] (NCBI Entrez Gene Database, 5218)

Link: https://ncbi.nlm.nih.gov/gene/5218
Set type: gene perturbation
Association: gene-gene associations by differential expression of gene A following perturbation of gene B
Measurement: gene expression by L1000 assay

Increased expression (250):
F13A1, PI3, SLPI, EFEMP1, CSRP3, CAV2, HMGCS1, S100A9, TNFAIP6, CAV1, SPARCL1, YTHDF1, RARRES1, MS4A4A, TNC, GPRC5A, TGFBR2, CCL18, MGP, IGFBP5, SUB1, STEAP1, GATM, XPNPEP1, MS4A6A,
SPRR1B, FZD6, SLC26A2, S100A2, CNTN1, NPY1R, FCGR2A, DNAJB9, AHNAK2, CD209, TIMM9, SRGN, S100A8, VSIG4, NRN1, PLSCR4, MMP9, GFPT2, LAMA4, MPZL2, CIAO3, ALDH1A3, PTGER3, NELL1, ALDH1A2,
P2RY14, C1QB, CLEC11A, KRT6A, CDK14, STOM, CNN3, OSMR, HOXB7, MMP12, FLRT3, CLDND1, CD163, PLTP, CD14, MDFIC, COL6A2, HEATR1, SOD2, LRRC17, TM6SF1, C3, C1orf54, UAP1, NHS,
CSGALNACT1, ELK3, PITX1, PAK1, FBXO3, C1R, CCL13, SFN, SLC16A1, ITGA6, SLCO2B1, NT5E, CGRRF1, PLN, DSG3, XK, NLGN4X, PCNA, RLIG1, RDX, SLC16A4, PTPRE, PDE4B, KRCC1, CD99,
ZFP36L1, PTPRZ1, CA12, IL6ST, SLC38A6, TFPI, UFM1, SRPX2, KCTD12, HS3ST3A1, SGPP1, COL15A1, SYBU, LEF1, CD53, CFI, BNIP3L, SERPINB3, HOXC6, SCRG1, RSL24D1, UGCG, FPR1, PCSK5, LTBP1,
AKAP7, GLCE, SMC1A, FGG, KRT17, GNAQ, CYP26B1, IPO5, ZNF410, FPGT, ADORA2B, UPK1B, DYNLT3, CRELD2, RHOT1, CALD1, KIFAP3, CPQ, SEMA3A, SNHG32, GZMA, MECOM, THSD7A, CLEC2B, MFF,
PRRX1, DPYD, MMD, APIP, ARHGEF6, SLA, ALG5, ZMYND11, COMMD10, CIAPIN1, KHDRBS3, USP10, C1S, SELENOP, EMP3, AREG, OPN3, SEMA3C, ERH, NELL2, TSPAN13, PJA2, FGFBP1, NR2F2, TTC33,
GYPC, KIAA0040, FADS1, SLC2A5, ACTR10, RAB11A, MAFB, MMP1, PPP1CC, ENO2, LPAR1, ANKRD10, GNG10, CANT1, LAMB1, PCMTD2, DHRS9, PXMP2, TMEM168, RGL1, MCUB, NDNF, TMX4, SERPINB9, SCEL,
CBR3, FCGRT, MALL, TGM2, CSF1R, NCK1, TRMT13, GAS1, BCHE, RASSF2, FBXL5, TM4SF4, TNFAIP8, ARID4A, UBA6, EDN3, HSPA13, RDH11, TMT1A, TSEN2, NAT1, IL18, BMAL2, SMAD2, SLC22A5,
TRPC1, SLC1A3, ST6GAL1, IL33, MRPL39, TMEM45A, RAP2B, EGLN1, ME2, DMTF1, CNOT8, NUCKS1, CD55, ASNSD1, TMEM106B, PLBD1, SAR1B, DDX21, GMFB, OLFML3, P2RY13, ABCG1, ZNF532, CAMLG, MEX3D

Decreased expression (250):
DLK1, IFI6, MAP7, ISG15, CD36, MX1, PCP4, KRT19, IFIT1, IRF7, GRN, RTN2, SLC25A13, TARP, LY6E, IFI44L, AZGP1, PROM1, SST, SLC16A6, HLA-DQA1, QPRT, PLIN2, HERC5, KLF6,
SPINK2, IFI44, ITGB1BP1, SUPV3L1, FOSB, PBX3, MX2, PPFIBP2, IFIT3, NAV2, BHLHE41, IFI27, OAS1, MLPH, PIP, E2F2, EIF5A, CRYAB, LGALS3BP, EPB41L4B, DUSP6, NEFM, LAMP1, OASL, HERC6,
MYCL, DNAJB6, RRAGD, RSAD2, EXT1, CRABP1, TALDO1, DDX60, TM4SF1, LGALS13, KLF4, TBC1D8, CCN3, BST2, UCHL1, PPIF, ESRP1, COG7, CHST2, SORBS2, CCNB1, CTSA, KRT7, IFI30, SPATS2L,
DHDDS, KRT18, SQSTM1, CRYM, SORT1, PRUNE2, ATP8A1, HLA-F, TBX3, OAS2, PUF60, DUSP10, ACTA1, SWAP70, ADM, HSPA1A, STAT1, NADK, SH3BP4, HLA-B, TUFT1, QPCT, ZMIZ1, ACTC1, SCG5,
IER5, L1CAM, OXTR, DSP, TENT5A, CLDN3, IGFBP2, EXPH5, MYBPC1, RIGI, TUBB2A, ETS1, ENPP1, COBLL1, FST, GPR183, POR, BEX1, ENO1, SPEN, MAB21L1, FOLR1, COL16A1, GLA, INSM1,
IRF9, CTSD, OBSL1, ATF3, IFIH1, NXN, DCLK1, MAD1L1, BCAT2, CDKN1A, ATP6AP1, STK10, IRX5, FAM117A, CLDN4, ASS1, HLA-C, MYB, BCAP31, NEU1, SP100, CLU, MYH3, BCL11A, TTC39A,
PSCA, STIP1, BEX4, UAP1L1, LIMS2, ELN, APLP2, NNAT, TNNI2, EPHB6, GGT1, EPS8L2, PLPP2, TNNC1, PLEKHM1, DLX2, HAT1, SPON2, FMO2, SDS, GADD45A, ERMP1, CDH1, RAB3B, NUAK1,
PSMB2, USP18, SPRY2, KCNK1, C4BPB, DCT, JCHAIN, RRBP1, EGR1, VNN1, TNNC2, PCSK1N, STMN2, EPCAM, RTP4, LDOC1, FAM30A, CHGA, SOWAHC, PHF10, TNFRSF1B, PON3, IL17B, SPHK1, CYB561,
INA, DNAJB1, WFDC1, DNMT3B, HEY1, RHOBTB3, DACH1, DIPK1A, SOX9, CHKA, RABGAP1L, ACVR2A, IFI35, TNNT1, ETFB, UTP14A, PDZRN3, PEG3, ADRB2, CHFR, SUGCT, TCTA, SSB, CHGB, RAP1GAP2,
CTBP2, IFRD2, CD52, NEAT1, ATP2B1, STYXL1, HPCAL1, SAMD9, ZDHHC11, AMDHD2, CYP4B1, ENO3, SNAP25, TRIB1, GGTLC1, SCRIB, MB, KAZN, TSPYL5, CAPN3, AGT, PIM1, LAMP5, POLR2L, GPX3
